Set: BRD-K93747373_HG-5-113-01_HS578T_3_h_1.11_um
Species: Homo sapiens
Database: Harmonizome dataset LINCS L1000 CMAP Signatures of Differentially Expressed Genes for Small Molecules
Set type: small molecule perturbation
Association: gene-small molecule associations by differential expression of gene following small molecule perturbation
Measurement: gene expression by L1000 assay

Increased expression (47):
- IGFBP5 (insulin like growth factor binding protein 5)
- GNG11 (G protein subunit gamma 11)
- TSPAN8 (tetraspanin 8)
- PHYH (phytanoyl-CoA 2-hydroxylase)
- ANKRD10 (ankyrin repeat domain 10)
- ITM2A (integral membrane protein 2A)
- CEACAM6 (CEA cell adhesion molecule 6)
- LYN (LYN proto-oncogene, Src family tyrosine kinase)
- CRABP1 (cellular retinoic acid binding protein 1)
- MAF (MAF bZIP transcription factor)
- PTPRC (protein tyrosine phosphatase receptor type C)
- CCL8 (C-C motif chemokine ligand 8)
- VLDLR (very low density lipoprotein receptor)
- IFI44L (interferon induced protein 44 like)
- GPX1 (glutathione peroxidase 1)
- GOLGA8A (golgin A8 family member A)
- SAMSN1 (SAM domain, SH3 domain and nuclear localization signals 1)
- GPC3 (glypican 3)
- TNFSF4 (TNF superfamily member 4)
- SRPX (sushi repeat containing protein X-linked)
- NRN1 (neuritin 1)
- TOX3 (TOX high mobility group box family member 3)
- S100P (S100 calcium binding protein P)
- SPP1 (secreted phosphoprotein 1)
- SSPN (sarcospan)
- CXCL11 (C-X-C motif chemokine ligand 11)
- GLI2 (GLI family zinc finger 2)
- DUSP6 (dual specificity phosphatase 6)
- FEZ2 (fasciculation and elongation protein zeta 2)
- MEF2C (myocyte enhancer factor 2C)
- SCGB2A2 (secretoglobin family 2A member 2)
- RSAD2 (radical S-adenosyl methionine domain containing 2)
- CRIP1 (cysteine rich protein 1)
- SERPINB9 (serpin family B member 9)
- PCOLCE2 (procollagen C-endopeptidase enhancer 2)
- IDO1 (indoleamine 2,3-dioxygenase 1)
- HNMT (histamine N-methyltransferase)
- IKZF1 (IKAROS family zinc finger 1)
- PEG3 (paternally expressed 3)
- TLE4 (TLE family member 4, transcriptional corepressor)
- PIP5K1B (phosphatidylinositol-4-phosphate 5-kinase type 1 beta)
- 1060P11.3
- VAV3 (vav guanine nucleotide exchange factor 3)
- CPE (carboxypeptidase E)
- PTN (pleiotrophin)
- SCGB1D2 (secretoglobin family 1D member 2)
- CEACAM5 (CEA cell adhesion molecule 5)

Decreased expression (16):
- CRYBG1 (crystallin beta-gamma domain containing 1)
- SYT1 (synaptotagmin 1)
- EFEMP1 (EGF-like fibulin extracellular matrix protein 1)
- DKK1 (dickkopf Wnt signaling pathway inhibitor 1)
- SNAP25 (synaptosome associated protein 25)
- NAT1 (N-acetyltransferase 1)
- ATP1B1 (ATPase Na+/K+ transporting subunit beta 1)
- COQ8A (coenzyme Q8A)
- KRT18 (keratin 18)
- GLUL (glutamate-ammonia ligase)
- F3 (coagulation factor III, tissue factor)
- TBP (TATA-box binding protein)
- LITAF (lipopolysaccharide induced TNF factor)
- ADD3 (adducin 3)
- NAMPT (nicotinamide phosphoribosyltransferase)
- TACSTD2 (tumor associated calcium signal transducer 2)
